CPC006 RKO 6H-quinine hemisulfate salt monohydrate-10.0
Homo sapiens, Enrichr library LINCS L1000 Chem Pert

Set type: genes differentially expressed after treatment with a drug or compound
Resource: https://clue.io/

Up-regulated or higher (127):
ADA, AFF1, AGR2, AKAP13, ALDH1L1, ALOX5AP, ATF2, ATP6V0E1, B9D2, BEX4, BMP3, BNC2, CD36, CD55, CDC42EP4, CEP104, CHRNA4, CIZ1, CLCNKB, COL4A3, COX7A2, CPOX, CXCR4, DCAF11, DR1,
DTNA, DTX2, EDEM1, EFCAB14, FBXO9, GABPB1, GBE1, GGCX, HAVCR1, HNRNPA3, HSPG2, HTR5A, HUNK, HUS1, IDH3A, IFNW1, IL16, IL17RC, IL22RA1, INPP4A, INPP5D, INTS9, ISYNA1, ITGA5, ITGA6,
ITGB5, ITPR1, JUN, KCNA3, KCNJ12, KDM3A, KDM5B, KERA, KIAA0509, KIAA0513, KLK13, KRT19P2, KRT31, L1CAM, LDB3, LMF2, LOC100508797, LOX, LPCAT4, LRP3, LRPAP1, MAPRE3, MRPL15, MUSK, NASP,
NOX4, NPY, NQO2, NRF1, NRTN, NRXN2, NSUN6, OAT, OGFRL1, OPRPN, OR1D2, P2RY14, P2RY2, PATJ, PCDHB17P, PDE4DIP, PEBP1, PITPNM1, PPFIBP2, PPIA, PPIE, PPP1R14B, PRKCI, PRNP, PSMD10,
PTPRO, PUS7L, PXN, PYGL, QKI, RAB11FIP2, RALA, RBCK1, TAF6, TANC2, TBC1D1, TBX10, TM4SF1, TM9SF1, TRAK2, UBR7, VEGFA, WASHC3, WDR59, WNT7A, WSB2, YIPF1, ZNF148, ZNF783, ZNF79,
ZNHIT2, ZNHIT6

Down-regulated or lower (64):
- KDSR (3-ketodihydrosphingosine reductase)
- DCTN1 (dynactin subunit 1)
- AP3S2 (adaptor related protein complex 3 subunit sigma 2)
- HTRA1 (HtrA serine peptidase 1)
- MMP1 (matrix metallopeptidase 1)
- CDC45 (cell division cycle 45)
- DENR (density regulated re-initiation and release factor)
- CROCC (ciliary rootlet coiled-coil, rootletin)
- FFAR2 (free fatty acid receptor 2)
- ARRB2 (arrestin beta 2)
- DPY19L2P2 (DPY19L2 pseudogene 2)
- EEF1D (eukaryotic translation elongation factor 1 delta)
- TIMM9 (translocase of inner mitochondrial membrane 9)
- DHRS2 (dehydrogenase/reductase 2)
- CREBBP (CREB binding lysine acetyltransferase)
- CHEK1 (checkpoint kinase 1)
- CPNE6 (copine 6)
- BABAM2 (BRISC and BRCA1 A complex member 2)
- GGA1 (golgi associated, gamma adaptin ear containing, ARF binding protein 1)
- CIB2 (calcium and integrin binding family member 2)
- HCG4 (HLA complex group 4)
- JUN (Jun proto-oncogene, AP-1 transcription factor subunit)
- HSD17B12 (hydroxysteroid 17-beta dehydrogenase 12)
- CEP83 (centrosomal protein 83)
- CDKN2A (cyclin dependent kinase inhibitor 2A)
- GTF2IRD1 (GTF2I repeat domain containing 1)
- CD84 (CD84 molecule)
- HDLBP (high density lipoprotein binding protein)
- ADGRB3 (adhesion G protein-coupled receptor B3)
- CCDC40 (coiled-coil domain 40 molecular ruler complex subunit)
- DDR2 (discoidin domain receptor tyrosine kinase 2)
- BIN1 (bridging integrator 1)
- CRLF2 (cytokine receptor like factor 2)
- ATP2B2 (ATPase plasma membrane Ca2+ transporting 2)
- BHMT2 (betaine--homocysteine S-methyltransferase 2)
- DRD3 (dopamine receptor D3)
- BBX (BBX high mobility group box domain containing)
- ACHE (acetylcholinesterase (Yt blood group))
- ADAM23 (ADAM metallopeptidase domain 23)
- CHRNG (cholinergic receptor nicotinic gamma subunit)
- PPIG (peptidylprolyl isomerase G)
- FN1 (fibronectin 1)
- AHNAK (AHNAK nucleoprotein)
- KNOP1 (lysine rich nucleolar protein 1)
- DKC1 (dyskerin pseudouridine synthase 1)
- ASGR2 (asialoglycoprotein receptor 2)
- CNTNAP1 (contactin associated protein 1)
- ANGPT2 (angiopoietin 2)
- CNNM1 (cyclin and CBS domain divalent metal cation transport mediator 1)
- CCHCR1 (coiled-coil alpha-helical rod protein 1)
- HNRNPU (heterogeneous nuclear ribonucleoprotein U)
- CAPRIN2 (caprin family member 2)
- ETHE1 (ETHE1 persulfide dioxygenase)
- GOLPH3L (golgi phosphoprotein 3 like)
- CORIN (corin, serine peptidase)
- ATXN7L1 (ataxin 7 like 1)
- EHD1 (EH domain containing 1)
- HPGD (15-hydroxyprostaglandin dehydrogenase)
- CAMKK2 (calcium/calmodulin dependent protein kinase kinase 2)
- HIGD1A (HIG1 hypoxia inducible domain family member 1A)
- ARMC9 (armadillo repeat containing 9)
- APOC4 (apolipoprotein C4)
- LINC01565 (long independently transcribed non-coding RNA 1565)
- ATOX1 (antioxidant 1 copper chaperone)
